Organism: Homo sapiens
Source: Harmonizome dataset NIBR DRUG-seq U2OS MoA Box Gene Expression Profiles
Set type: drug perturbation
Association: gene-drug perturbation associations by differential expression of gene following drug perturbation
Measurement: gene expression by RNA-seq

Increased expression (6):
APRT, ELOB, SERP1, VCX, RNASEH2C, RPL28

Decreased expression (1):
- SHKBP1 (SH3KBP1 binding protein 1)

Set: BE-42-WI29_1uM
Dose=1uM, Flumazenil, GABA(A) BZ Site Receptor Antagonists targeting GABRA1, GABRA2, GABRA3, GABRA4, GABRA5, GABRA6, GABRB1, GABRB2, GABRB3, GABRD, GABRE, GABRG1, GABRG2, GABRG3, GABRP, GABRQ (Novartis, 3373)
Link: https://pubchem.ncbi.nlm.nih.gov/compound/3373
